BRD-K61717269_-666_HA1E_6.0_h_10.0_um
Homo sapiens, Harmonizome dataset LINCS L1000 CMAP Signatures of Differentially Expressed Genes for Small Molecules

Set type: small molecule perturbation
Association: gene-small molecule associations by differential expression of gene following small molecule perturbation
Measurement: gene expression by L1000 assay

Increased expression (75):
- 1060P11.3
- ABLIM1 (actin binding LIM protein 1)
- ACKR3 (atypical chemokine receptor 3)
- ADIRF (adipogenesis regulatory factor)
- ADM (adrenomedullin)
- AK4 (adenylate kinase 4)
- ALDOC (aldolase, fructose-bisphosphate C)
- ATF4 (activating transcription factor 4)
- BHLHE40 (basic helix-loop-helix family member e40)
- BNIP3 (BCL2 interacting protein 3)
- BNIP3L (BCL2 interacting protein 3 like)
- CA9 (carbonic anhydrase 9)
- CAP2 (cyclase associated actin cytoskeleton regulatory protein 2)
- CDKN1A (cyclin dependent kinase inhibitor 1A)
- CHIC2 (cysteine rich hydrophobic domain 2)
- CLIC3 (CLIC family member 3)
- COL11A1 (collagen type XI alpha 1 chain)
- COXFA4L2 (cytochrome c oxidase hypoxia associated subunit FA4L2)
- CPS1 (carbamoyl-phosphate synthase 1)
- CRIP1 (cysteine rich protein 1)
- CXADR (CXADR cell adhesion molecule)
- DDIT4 (DNA damage inducible transcript 4)
- DIPK1A (divergent protein kinase domain 1A)
- DPYSL4 (dihydropyrimidinase like 4)
- EGLN3 (egl-9 family hypoxia inducible factor 3)
- FAM162A (family with sequence similarity 162 member A)
- FOS (Fos proto-oncogene, AP-1 transcription factor subunit)
- H2BC8 (H2B clustered histone 8)
- HERPUD1 (homocysteine inducible ER protein with ubiquitin like domain 1)
- HILPDA (hypoxia inducible lipid droplet associated)
- HK2 (hexokinase 2)
- HSPA13 (heat shock protein family A (Hsp70) member 13)
- IFI27 (interferon alpha inducible protein 27)
- IFIT1 (interferon induced protein with tetratricopeptide repeats 1)
- IGFBP5 (insulin like growth factor binding protein 5)
- INSIG2 (insulin induced gene 2)
- ISG15 (ISG15 ubiquitin like modifier)
- ISG20 (interferon stimulated exonuclease gene 20)
- KDM3A (lysine demethylase 3A)
- LHX2 (LIM homeobox 2)
- MAP1LC3B (microtubule associated protein 1 light chain 3 beta)
- MTHFD2 (methylenetetrahydrofolate dehydrogenase (NADP+ dependent) 2, methenyltetrahydrofolate cyclohydrolase)
- MXI1 (MAX interactor 1, dimerization protein)
- NDRG1 (N-myc downstream regulated 1)
- NEBL (nebulette)
- P4HA1 (prolyl 4-hydroxylase subunit alpha 1)
- PCK2 (phosphoenolpyruvate carboxykinase 2, mitochondrial)
- PDK1 (pyruvate dehydrogenase kinase 1)
- PFKFB3 (6-phosphofructo-2-kinase/fructose-2,6-biphosphatase 3)
- PFKL (phosphofructokinase, liver type)
- PFKP (phosphofructokinase, platelet)
- PGK1 (phosphoglycerate kinase 1)
- PHGDH (phosphoglycerate dehydrogenase)
- PLOD2 (procollagen-lysine,2-oxoglutarate 5-dioxygenase 2)
- PNMA2 (PNMA family member 2)
- PPP1R3C (protein phosphatase 1 regulatory subunit 3C)
- RIOK3 (RIO kinase 3)
- RNMT (RNA guanine-7 methyltransferase)
- S100P (S100 calcium binding protein P)
- SDC2 (syndecan 2)
- SEL1L3 (SEL1L family member 3)
- SERPINI1 (serpin family I member 1)
- SHMT2 (serine hydroxymethyltransferase 2)
- SIK1 (salt inducible kinase 1)
- SLC16A1 (solute carrier family 16 member 1)
- SLC16A3 (solute carrier family 16 member 3)
- SLC2A3 (solute carrier family 2 member 3)
- SPAG4 (sperm associated antigen 4)
- SPOCK2 (SPARC (osteonectin), cwcv and kazal like domains proteoglycan 2)
- STC2 (stanniocalcin 2)
- TMEM45A (transmembrane protein 45A)
- TNIP1 (TNFAIP3 interacting protein 1)
- VDAC1 (voltage dependent anion channel 1)
- VEGFA (vascular endothelial growth factor A)
- ZNF395 (zinc finger protein 395)

Decreased expression (31):
ALDH1A1, AZGP1, CAPN2, CCNF, CD59, CTSG, CX3CR1, CYP1B1, FLRT2, FPGS, FZD7, HOXA10, HOXC6, HSPA8, ID2, KCTD12, MAGEA12, MAGEA3, MOK, NR2F2, OXA1L, PDHX, PLK1, PRKAG2, PSRC1,
RPS6KA1, TACSTD2, TGFBR3, TMPRSS2, TPX2, TSPAN8
